Gene list: VU-0415535-1
Species: Homo sapiens
Database: Enrichr library LINCS L1000 Chem Pert Consensus Sigs
Set type: genes differentially expressed after treatment with a drug or compound
Resource: https://maayanlab.cloud/sigcom-lincs/#/Download

Up-regulated or higher (248):
PLBD1, ARHGEF6, ZNF532, MSR1, RPS26, ZNF22, ACTA2, AQP9, MMP16, TAGLN, JPT1, ZW10, RHBDF1, RNF130, LSM5, MMP19, GNLY, STEAP1, HS3ST1, C1QA, PCOLCE, SH3BGRL, OSBPL1A, MYH11, PRRX1,
TSPAN8, QPCT, LPIN2, PPP2R3C, PDE4A, GRB7, DPYSL3, ATF1, CIB1, AMIGO2, EMP2, PTPRK, C5AR1, SSPN, MGP, IRS2, ADRB2, ITGAV, CTSS, PKP1, SMAD7, CSGALNACT2, CEP192, TREM1, CSRP2,
C1QB, CXCL5, RAMP1, SDS, LYZ, PMEPA1, QKI, TPM2, GINS1, RARRES2, TMEM123, SPINK1, NDUFV2, CCN1, MMP12, SKP2, ENAH, PTCH1, CCL18, SLC11A1, SLC24A3, ROBO1, PLTP, C4BPA, MAF,
STK26, KRT15, SFTPB, CNN3, CANT1, ZNF586, MYBPC1, LGR5, ALOX5, BPHL, PLCB3, RGS13, POLR2I, ECM1, WNT5A, RPS17, SMCO4, ARRB2, F3, PSMG2, KIF5C, JAKMIP2, MFHAS1, SUV39H1, PTGDS,
TRIP13, MXRA7, ODAM, GJA1, CDC20, YME1L1, ALDH1A3, ATP6V1D, TESC, RGL1, NR1H3, ALPK3, SERPINB6, PENK, LHFPL2, SNAP23, TCIM, LPAR6, HGF, PRDX2, MMP9, LYPLA1, IFRD2, GPNMB, TMEM165,
SULF1, PCNA, CIAO3, IDI1, TRAPPC4, SCRG1, AXL, TUBB2B, CSRP1, SDC4, MAB21L2, AQP4, IL1R1, RAB20, PLN, HBB, TSPAN13, FCGR3B, PPARG, HNRNPF, NPL, TLE2, COL3A1, PON3, HS3ST2,
CCND2, DAP3, NAP1L3, EMILIN1, TGIF1, DMBT1, MMP7, BCL2A1, HPRT1, SOX9, RETN, COLEC12, CDH11, PTPRE, DOCK4, RGCC, TNFAIP6, CDCA4, CADM1, HNMT, NFAT5, VSIG4, RAB15, CHI3L1, CEP57,
MARCO, PSD3, CLEC5A, MKNK1, FGG, WASF1, PDE4B, TMEM158, SFTPC, PDGFRA, EPHB3, HNRNPH1, EPN2, WIF1, LIMCH1, FERMT1, SCG5, VPREB1, FA2H, RASSF2, STK32B, IGLL1, SELENOW, CCL4, KLRB1,
ADO, CALR, SLC22A3, SPARC, EGR2, TBX3, EHF, FKBP11, AGAP1, SERPINF1, CPE, LPL, TYROBP, SORL1, CALCA, ZFP36L1, TMEM258, PPP3CA, EIF5A, PLA2G7, FADS1, G3BP1, MT1X, DKK3, SFTPA2,
TCF12, SPON2, MACROD1, MARCKSL1, RIN2, FAM169A, CYP27A1, RPS6KA2, ENC1, KCTD5, ACP5, UBA6, FLRT3, OSBPL8, VPS4B, SDC2, PTN, RPL36, LUM, POLR2G, GREM1, CHMP4A, HOPX

Down-regulated or lower (243):
ACAA1, ACE2, ACKR1, ACKR3, ACO2, ACOT7, ACSF2, ADCY1, ADD3, ADGRE1, AFTPH, AGTR1, AHCYL1, AHNAK, AK2, AKAP8L, AKR1B1, AKR1B10, AKR1C1, AKR1C2, AKR1C3, ALB, ALDH2, ALDOB, ANK2,
ANKZF1, ANXA9, AOX1, AP1S2, AQP3, ARHGAP45, ARPC1B, ASAP2, ASL, ASNS, ASS1, ATP6V0A1, ATP6V0E2, AZGP1, BASP1, BHMT, BLVRB, BTG1, CA12, CALML4, CALML5, CAP2, CASP10, CAST, CCL19,
CCR2, CD36, CDC42EP3, CDH1, CDH6, CDKN1A, CDS1, CDSN, CELSR2, CHP1, CLCA2, CLIC3, CLU, COL18A1, COL9A2, COQ8A, COTL1, CPB1, CRABP2, CTSV, CXCL12, CXCL14, CXCL9, CYCS, CYP1A1,
CYP2E1, DAXX, DCLK1, DDIT4, DHRS2, DNMBP, DSP, DUSP3, EAF2, EFHD1, EMX2, EPS8L2, ERMP1, F2RL1, FAM117A, FAM3C, FGFR3, FGL2, FLT3, FOSB, FOXC1, FRY, FZD6, G6PD, GCLM,
GDF15, GOLGA8H, GOT1, GUCY1A1, HACL2, HLA-DOB, HMOX1, HOMER3, HOXB2, HOXB6, HOXB7, HSPA6, HSPA8, HSPB8, HSPG2, IARS2, IGF2BP3, IGFBP4, IKZF1, INAVA, IRF4, ITGAL, ITGB7, ITPR1, KAZN,
KLF10, KLF2, KLF4, KLF6, KLK7, KRT14, KRT16, KRT23, KRT5, KRT6A, KRT6B, LAMC1, LAPTM4B, LGALS2, LOX, LRP2, LY75, MAMLD1, MAP7, MEIS1, MET, MGAT4B, MXI1, MYC, MYOF,
NFE2L1, NHERF1, NQO1, NR1H2, NR2F6, NRCAM, NTRK2, NUP210, OLFML2A, OPN3, P2RX1, PAK1, PAN2, PBLD, PBX3, PCK1, PCK2, PCP4, PDZK1, PDZK1IP1, PEG10, PERP, PI3, PIR, PLAC8,
PLK2, PLXNB2, PODXL, PON2, POR, PPL, PPP1R15A, PPP2R5E, PRKAR2B, PSAT1, PTGIS, QPRT, RARA, RBKS, RCAN1, RETREG2, RETSAT, RHOB, RNH1, RTN4, S100A2, S100A7, SCGB1D2, SCGB2A1, SCGB2A2,
SEL1L3, SELL, SERPINA1, SERTAD2, SFN, SH3YL1, SIRT3, SLC15A2, SLC20A1, SLC22A5, SLC27A2, SLC2A1, SLC30A1, SLC3A2, SMC1A, SORT1, SOX17, SPAG1, SPATS2L, SPEN, SPINK5, SPINT2, SPRR1A, ST6GAL1, STC1,
SUN1, TARBP1, TARP, TBC1D9, TMEM131, TMEM268, TMT1A, TNFRSF17, TNFSF10, TNIP1, TPD52L1, TRIP6, TTC39A, TYMP, UBE3B, YBX3, ZFP36L2, ZMYND8
